Organism: Mus musculus
Source: Enrichr library RNAseq Automatic GEO Signatures Mouse
Set type: genes differentially expressed between conditions of a GEO RNA-seq study

Up-regulated or higher (250):
1700025G04Rik, 1700030J22Rik, 3830403N18Rik, 9330161L09Rik, Abca3, Abhd2, Acbd6, Adam4, Adgrd1, Agbl4, Agrn, Amigo1, Anks6, Apol7e, Arl2bp, Arl3, Arrb2, As3mt, Asph, Atp23, Atp6v0c-ps2, Atp6v0d2, Avil, BC002163, BC022687,
Bltp3b, Bpifc, Btg2, Btnl9, Camsap1, Capn10, Ccdc102a, Ccdc162, Ccng1, Cd200r3, Cd55, Cd80, Celsr1, Ces2c, Cfap36, Chit1, Cldnd1, Clic5, Col1a2, Col23a1, Cox6b2, Cpne5, Crtam, D16Ertd472e, Ddx60,
Dhx40, Dkkl1, Dlx1, Dnah11, Duxf5, Dynlt2a2, Dyrk2, Efcab5, Efcab7, Elavl4, Emb, Emp1, Eps8l1, Ermard, Ern1, Etnk2, Fam124a, Fam177a, Fam177a2, Fcgbpl1, Flot1, Foxo1, Foxp2, Frmd5, Frmpd1,
Garem1, Gbp2, Gch1, Ggh, Glis3, Glo1-ps, Glt8d2, Glul, Gm12185, Gm12573, Gm14292, Gm14419, Gm14542, Gm16328, Gm16329, Gm16533, Gm16867, Gm19684, Gm5127, Gm6610, Gm6680, Gm8113, GM9818, Gng10, Gpr137b,
Gpr183, Gpr25, Grin2b, Gsta3, Gstm1, Gzmm, H2-Q6, H2-Q7, Hebp2, Herc3, Herc6, Hmga1b, Hyi, Ifi27, Ifih1, Ifit1, Ifit1bl2, Ifit3, Ifit3b, Ift57, Igkv4-57, Il15, Il15ra, Il18bp, Il6st,
Il7, Inka2, Ints1, Irf7, Irf8, Katnip, Kcnc1, Elk3, Kcnip4, Khdc1a, Klf4, Klhl3, Large1, Lef1, Lhfpl2, Lrmda, Lrrn4cl, Macir, Mitd1, Morn2, Mov10, Ms4a4a, Ms4a4c, Myo5c, Nt5e,
Oas1b, Oas3, Oasl2, Ociad2, Olfm1, Optc, Pag1, Parp10, Parp12, Perm1, Phlda3, Pim1, Plgrkt, Plk2, Pnpla1, Pnpla3, Ppp1r16a, Ppp1r36dn, Prag1, Prnp, Prss41, Cap1, Psma8, Ptger3, Ptpn5,
Pvr, Rabl2, Rai14, Rcbtb1, Reep5, Rel, Rell1, Rftn1, Rigi, Rnasel, Rnaset2a, Rnf217, Rnf225, Rnps1-ps, RP23-154H18.2, RP24-502D8.3, RP24-560O24.2, Rps2-ps10, Rtp4, Runx2, Sall2, Scn3a, Sco2, Sft2d1rt, Sfxn2,
Sgk1, Shfl, Shisa2, Slfn8, Smarca5-ps, Smg7, Spa17, Spryd7, Srp54a, Stk25, Taco1, Tamalin, Tbrg1, Tdo2, Teddm2, Tgfbr3l, Tgtp1, Tgtp2, Tigd4, Tlr3, Tmem14a, Tmem181a, Tmem181b-ps, Tmem181c-ps, Tnfaip8,
Tnfsf8, Tor3a, Trdv5, Treml2, Trim30c, Trim36, Trim6, Trpv4, Tubb4a, Tulp4, Tusc1, Uba7, Unc5a, Vwa5a, Wbp1l, Wsb2-ps, Wscd2, Xcl1, Xlr3a, Xylt1, Yes1, Zfp69, Zfp691, Zfp92, Zmat3

Down-regulated or lower (249):
Coro2a, Bmp7, Maf, Nlrc5, Armc7, Slc48a1, Ddx3y, Ndrg1, Capn5, Idh2, Gng12, Pdk1, Hadhb, Gm44571, Cd3g, Tmtc4, Hmga1, Pwwp2b, Dusp6, Gypc, Anxa1, Btnl5-ps, Spo11, Txndc16, Gm29257,
Cib2, Gnb4, Ak3, Gfi1, Ccl27a, Galntl6, Lime1, Tars3, Tsga13, Ing5, Gnptg, Klra3, Zfp141, Ikbke, Cdca7l, Trgv1, Tlr12, Tbc1d14, Gm6542, Ifi208, Decr2, Uty, Heatr5a, Tceanc2, H2-Q2,
Aqp7, Gm4654, Hook1, Rnf43, Gpc1, Ddx19b, Rps2, Mllt3, Prg4, Gvin1, Sntb1, Fancc, Grk5, Haus5, Adgrl2, Rbms2, Kalrn, Noxred1, Tent5c, Smagp, Cpq, Oat, AI854703, Kcnt1, Gtf3c5,
Glns-ps1, Pgm2, Dll1, Ctse, Fkbp11, Nkap, Myo7a, B3galt5, Apoo-ps, Gvin2, Rpl13-ps6, Ell2, Spint2, Eif4e3, Gm5157, Cdc42se2, D17H6S53E, Bid, Ablim1, Selenow, Atl2, Mpp7, Baiap3, Mtr, Fgl2,
Klhl9, Fstl1, Cxcr3, Morc3, Ncf2-rs, Gm7805, Shcbp1l, Gm11977, Gm2163, Unc79, Gm15454, Ralgapa2, Enpp1, Arl11, Gm43302, Ocln, H2ac23, Lpin2, Tmem260, Prdm1, Dnah12, Samtor, Klhl22, Gm44511, Man1c1,
Gm10709, Htra1, Vmn2r96, Nmnat2, Dhcr7, Sema4c, Tet1, Cracdl, Nanog, Gm6563, Bglap3, Tmem121, Rhebl1, Speg, Ncf1, Gm13803, Itgb2, Npc2, Kif5c, Nrp2, Gpr65, 1700048O20Rik, Nrip3, Arvcf, Zfp982,
Scfd2, Adprm, Septin4, Mical2, Lrrc1, Gm6702, Slc35f5, Id3, Ccdc180, Nck2, Xk, Tlr4, Mob1b, Nvl, Sdha, Map7d3, Jam2, Tns3, Ano7, Nfkb1, Adgrg5, 1600014C10Rik, Prkca, Rtl6, P2rx1,
Dipk1a, Aldh2, Itgam, Itga6, Syk, Def8, Soat2, Rexo5, Gpr55, Gm12222, Tmem170b, Rab11b-ps2, Usp47, Ctsc, H2-DMa, Cbfa2t3, Mbd1, Ptges, Fntb, Jarid2, Gm1972, Ddx59, Focad, Copz2, Spaar,
Erdr1x, Tubgcp5, Srgap2, Ncr1, Gbp8, GM15662, Gns, Col17a1, Igflr1, Napsa, Fkbp4, Gm8055, Prss30, Tbc1d30, Ccdc7b, Ncf2, Tnni1, Itk, Lamc1, Slamf6, Tc2n, Galt, Mxra8, Tnfsf13b, Zfp260,
Xkr8, Usb1, Pfkp, Zfp575, Sft2d1, Foxn3, Gm5874, Wdfy1, Penk, Fas, Ccdc127, Il11ra1, Tiparp, P2rx7, Lbhd2, Pde4b, Tg, Trgc4, Rpl18-ps2, Lrrn4, Usp46, Zcchc18, Cd3d, Gm16181

Gene set: Irf8 Adaptive Natural Killer GSE112948 1
Study: GSE112948
